Set: EGF-MCF10A
Species: Homo sapiens
Database: Enrichr library LINCS L1000 Ligand Perturbations
Set type: genes differentially expressed after treatment with a ligand
Resource: https://clue.io/

Up-regulated or higher (160):
PPP3CA NCAPH NELL2 CEP55 AKT1 MAD2L1 PI3 TSR1 HJURP KIF14 H4C3 NPTX2 SCD KIF2C VRK1 TUBB3 ZIC1 MT1E ICAM2 BRCA1 GOT1 MCM10 CHSY1 POLE2 CCNB2
ASF1B GNAS NT5DC2 NCAPD2 ECT2 CKS2 BUB1 SYT1 CFLAR DUSP6 PHGDH NCAPG LAMP3 USP14 HMMR KIF4A TOMM34 TFAP2B SPC25 PARP2 FKBP11 PRMT5 ITGA6 CDC25A SFRP1
SRM TM4SF1 CENPU MELK USP13 PPP1R3C CDCA8 PBK DLGAP5 CCNA1 CDC7 ZWILCH SOX9 DHFR RNPS1 MAN1A1 PTTG1 XYLT1 TRD SUV39H1 ASPM ETV1 GTPBP4 IFI44 KRT6B
CCNA2 XIST DFFB OIP5 SMC2 TOP2A TACC3 FOSL1 SRSF7 NDC80 EXO1 THBS1 TPX2 PRSS2 EGR1 DLC1 DEPDC1 KIF20A SOX11 AMD1 BIRC5 AURKA ARL6IP1 CIT CENPA
ENO1 TUBB4B OLFM4 NETO2 PLK1 KIF11 RAD51AP1 DTL CDC6 TEX10 UBE2S TRIP13 CCN1 CDC25C GUCY1A1 SEH1L EZH2 RGS4 UBE2C MCM3 CSE1L HSP90AA1 SHCBP1 FANCI IER3
IPO13 SERPINI1 FOXM1 RFC3 RSAD2 F2RL1 PHLDA1 KIF15 NEK2 PSPH PIMREG CDK1 ANXA3 CCP110 CYTIP EGR3 PRC1 DHRS2 SV2C TK1 FEN1 NCAPG2 CENPF KIF18A TTK
MKI67 NUSAP1 RRM2 PPIF ALDH1A3 SDC1 LAPTM4B S100A7 COQ8A PLK2

Down-regulated or lower (161):
HSPB8, CX3CR1, SULF1, CEBPA, PCNA, DDR1, LBH, HSPA8, KLHDC2, SIK1, NRCAM, UPK1B, LYST, ARHGEF18, SOX4, ABCG1, PLPP2, IRAG2, VWA5A, BASP1, IGBP1, SLC2A3, GRB7, TPP1, KLF5,
VAV3, USP3, IFRD1, NUPR1, PPP1R12B, TXNRD1, LTBP1, SERPINB7, IRS2, NT5E, FGFR3, SULT1A1, IL6R, AHNAK2, STOM, LETMD1, MTMR11, JAM3, TNFAIP2, C14orf132, MID1, GBP2, IGFBP3, RRAGD, ASS1,
ACSF2, PBX1, LITAF, JUP, GPNMB, AKR1C2, ID3, CRIP1, GLUL, MSMB, GSDMB, KRT17, ADAM28, ABCG2, MAN1C1, SH3BGRL, AKAP12, JAG2, GPRC5A, CGA, DRAM1, ENO2, ACTG2, BLVRB, FGFR2,
ZC3HAV1, STC2, ABCA1, C3, YPEL5, SULT1A2, CDH1, DDX3Y, LPP, PRAF2, NOTCH1, DUSP3, HSPA6, MVP, ZMYM2, MINDY1, FBLN1, SETBP1, ADM, LTBP3, P4HTM, HAL, RIOK3, EPS8L2, AMIGO2,
MKNK2, LOC728855, MUC1, PFKFB3, TSC22D3, FOLR1, PTPRK, CP, SLC35F2, CELSR1, SLC22A5, ALDH3A1, IFITM1, DLG5, FHOD3, SFN, PPL, EFNA1, TPM2, CDC42EP4, CPS1, PAMR1, RPS4Y1, POLR1D, FTH1,
AHNAK, RBPMS, SCNN1A, TFAP2C, CDC42SE1, SSH3, MME, TLE1, ATP2B4, RBM47, GABARAPL1, SCPEP1, MUC16, FKBP9, SIDT2, SYNE2, C1S, TFAP2A, CDC42, DHRS3, ADA, TNS1, MAPT, CFD, GPX3,
NRIP1, MAP2K5, ZNF266, ADGRA2, RASSF2, MAF, ACKR3, RSRP1, RPS11, LMOD1, ATP6V0E1
